Gene list: BFSP2
Species: Homo sapiens
Database: Harmonizome dataset LINCS L1000 CMAP CRISPR Knockout Consensus Signatures
Description: beaded filament structural protein 2, phakinin. More than 99% of the vertebrate ocular lens is comprised of terminally differentiated lens fiber cells. Two lens-specific intermediate filament-like proteins, the protein product of this gene (phakinin), and filensin, are expressed only after fiber cell differentiation has begun. Both proteins are found in a structurally unique cytoskeletal element that is referred to as the beaded filament (BF). Mutations in this gene have been associated with juvenile-onset, progressive cataracts and Dowling-Meara epidermolysis bullosa simplex. [provided by RefSeq, Jun 2009] (NCBI Entrez Gene Database, 8419)
Link: https://ncbi.nlm.nih.gov/gene/8419
Set type: gene perturbation
Association: gene-gene associations by differential expression of gene A following perturbation of gene B
Measurement: gene expression by L1000 assay

Increased expression (248):
IFI27 XIC HSPB1 SCGB2A1 SCGB2A2 SCGB1D2 FIS1 GRAMD2B DEPP1 AKAP12 MME DAXX FXYD3 H1-2 ISG20 ADM TNFSF10 ATF3 BAMBI GABRP CRABP1 SLC16A1 MT1E CLDN8 PCK1
PITX3 KRT15 AGTR1 MT1X EMX2 ASAP2 TOX MT1G UCHL1 NTRK2 H2AC8 IFIT1 GRB7 NT5E PAPSS2 ADD3 TUBB2A OFD1 ASS1 KLF4 PTGER4 COG7 ADIRF CAST CDH1
SPRED2 NEDD9 TRIM22 SFRP1 WEE1 CLDN7 ISG15 MXI1 IFI16 SAT1 PIK3CA MT1F IFIH1 GBP2 ANXA1 H2AC6 RSAD2 H2BC5 DOK5 SERPINA1 GPRC5A TARBP1 KCNJ16 SGK1 TFF1
MAFF PHLDA2 GPNMB RELB RAI14 RGCC DRC9 CMAHP INA NEBL PGAP3 TRAF5 RALA PCLO KLF9 HSD11B2 ADAMTS5 CDK14 CD59 SLC17A5 MAGEA3 FOS PRAME OPTN LRRC17
MAB21L1 PEG3 GATAD1 ZNF277 BHLHE41 IKBKE ENPP2 ZDHHC6 GPRC5B AOC1 MMP19 PTHLH CEACAM1 HSPH1 PLPP3 EPCAM FCGBP MX2 CHEK2 HTR2B BCL11A GPR137B NMRK1 ABLIM1 HERC6
BDH2 ROPN1B IFIT3 AKAP9 PEG10 IFI44L FGF1 PCOLCE2 GSDMB SEMA6A TSPAN1 ROBO1 CSRP2 SULT1C2 SCN3A ALB BACH2 ELF5 CDH3 ADAMTS1 MAGI2 CA12 RIPOR2 SYT1 RAB29
RND3 PIK3IP1 SWAP70 KLHL24 HILPDA BEX3 CA4 CLIC2 MEIS1 NFIL3 SSBP2 INPP4B AKR1C3 DST SNAI2 FXR1 MFAP5 RRAS TRAF3IP2 RCAN1 DNAJC2 OXTR YPEL5 BTG3 GOLGA8A
LYN UGP2 IRF6 AFTPH SP100 CXCL12 EDN3 ZFP36L2 RIPK2 AUTS2 SLC26A3 LETMD1 QRSL1 BCL2A1 CFDP1 CCL20 RGS13 KRT14 ADAMDEC1 IFI6 IGF2BP3 BTF3P11 ALDH5A1 SCPEP1 GNG11
ATP6V1C1 ACOT13 OGN TPST2 TSC22D1 HSPA2 GRIA2 ALDOB PLA2G4A BIK HSPA4 IL6R VEGFC ZNF395 TFPI TP53I3 TCEAL9 TBX2 GCC2 ACKR3 ADAM12 CDKN1A ITPKB PLCB4 HNMT
GCH1 EFHD1 ADH1B MAB21L2 CNN3 FMO1 ALDH6A1 SLC12A1 CAPN3 SCD5 STOM CHMP2A ZNHIT1 LDB2 AK4 RHOC HSPA1A MVP PRSS12 TMEM140 PADI2 H2BC21 MRPL40

Decreased expression (248):
RPS4Y1, HS2ST1, ADO, BMP4, LYZ, NXN, G0S2, PCP4, DES, TPSAB1, KDM5D, BGN, CDCA4, TGFB1, CNPY3, NMU, AGR2, EIF1AY, IMPA2, RAPSN, PRKCB, ARID4A, SUB1, REEP1, LCN2,
CCND2, GNAO1, PTP4A3, FLNA, S100A8, CALCA, CIT, ALDH2, ELN, HLA-DPA1, KLK11, TBC1D9B, TYROBP, HERPUD1, GSTA4, VWA1, CD99, RXRA, LSM5, KRT1, MAZ, SORL1, H1-0, PGC, PTPN13,
SKIC2, KIF18B, COQ2, DSG1, NSMF, TGFBI, PLN, CDA, FAM120A, PLBD1, PTPRE, DEGS1, H2AZ2, PDE4D, CILP, KCND3, FGFR1, NELL2, PTBP1, CRISPLD2, LMNB2, GPSM2, ABCC3, ERBB3, TESC,
SC5D, SFTPB, ADGRG2, CLGN, S100A12, FCER1G, GNA11, CALCB, RAB20, KRT10, ANXA3, EFHD2, STXBP2, TGFB3, FCER1A, ID2, ABHD2, COX8A, DPT, SLC75A1, CTSZ, CFD, GSTT1, LST1, HOPX,
LMNB1, APOD, MMP2, KLK12, MNDA, DVL1, HNRNPA0, MFAP4, LTF, POLR2L, ACTC1, RAD23B, ELANE, KAZN, CAMKK2, SEPTIN10, FERMT1, CALML3, STUB1, SFTPD, NR2F1, SLPI, S100P, HSD11B1, GRB14,
CKAP2, YME1L1, CDC7, HS3ST1, KRT2, COL6A2, SYNM, PSPH, CHAC1, DHCR7, ERC1, ARRB2, HNRNPM, SLC47A1, DDX3Y, WNT5B, RARRES2, NPM3, NSD2, PDLIM3, CLOCK, ITGB2, IL10RA, SFPQ, MS4A6A,
CCR2, BMI1, HNRNPD, FASN, SNRPB, HOMER2, SRP9, P2RX1, CRIP2, HBB, GNG10, NUP188, LORICRIN, RNF130, TACC3, CSF3R, DHCR24, PRC1, SORBS3, AOPEP, CACNA2D2, COX17, FGL2, FBXW2, GPX3,
SERPINF1, IRAK1, AKR1B1, MCM2, H2AZ1, SULT2B1, HLA-DQB2, RAB25, PRDX2, TECR, SHB, KIF5B, MTA1, CTBP1, HNRNPR, TLE2, TXNDC9, C4BPA, TBXAS1, WTAP, CRTC3, INPP5A, LY6D, RPL39L, SRPRA,
EIF4G1, SFTPC, LGR4, ASGR2, CKM, ZBTB18, CTNNBIP1, SLIT2, DHDDS, IPO9, PLCXD1, PLCB3, NPTX1, POLE, RCOR1, SLC38A1, PTGER3, LGALS1, CDCA3, RHOA, FRZB, ATP2A2, GRK2, ATP2A3, GLB1L2,
SEC61B, CEACAM6, CYC1, BCLAF1, POLE3, CD302, FEN1, PER3, MYBL2, RFC2, KIF14, NR5A1, POLE2, ISOC1, TMEM165, ZFP36L1, WWC3, PLEKHM1, EMP2, TK1, NINJ2, HNRNPA2B1, ALDOA
